Organism: Homo sapiens
Source: Enrichr library LINCS L1000 Chem Pert
Set type: genes differentially expressed after treatment with a drug or compound
Resource: https://clue.io/

Up-regulated or higher (55):
ACTG2, AHNAK2, ARID5B, ATF3, ATM, ATP8B1, CBLB, CDKN1A, CFD, CITED2, DARS1, DDIT3, DEPTOR, DNAJB2, DUSP6, EGR1, F2RL1, FCGBP, FZD7, GADD45A, GOLGA8A, GPC4, GULP1, HBP1, HMOX1,
IGF2BP3, JUN, KCNN4, KLF6, KLHL21, KRT17, LGALS4, LPIN1, MET, MYH11, N4BP2L2, NEAT1, NPC1, NT5E, PIK3IP1, PMAIP1, PPFIBP2, SCGB2A1, SESN1, SMAD3, STX1A, SUV39H1, SV2B, TAF1D, TFPI,
TM4SF1, TMC5, TMEM63A, VTCN1, WSB1

Down-regulated or lower (56):
- ABAT (4-aminobutyrate aminotransferase)
- AEBP1 (AE binding protein 1)
- ALDH1A1 (aldehyde dehydrogenase 1 family member A1)
- ALDH3A1 (aldehyde dehydrogenase 3 family member A1)
- ALDH3A2 (aldehyde dehydrogenase 3 family member A2)
- BPIFA1 (BPI fold containing family A member 1)
- C3 (complement C3)
- CA12 (carbonic anhydrase 12)
- CCL19 (C-C motif chemokine ligand 19)
- CCL2 (C-C motif chemokine ligand 2)
- CCL5 (C-C motif chemokine ligand 5)
- CCND2 (cyclin D2)
- CD2 (CD2 molecule)
- CD3D (CD3 delta subunit of T-cell receptor complex)
- CDH2 (cadherin 2)
- CTSH (cathepsin H)
- CXCL9 (C-X-C motif chemokine ligand 9)
- CYB5A (cytochrome b5 type A)
- CYP2B7P (cytochrome P450 family 2 subfamily B member 7, pseudogene)
- DDIT4 (DNA damage inducible transcript 4)
- EFEMP1 (EGF-like fibulin extracellular matrix protein 1)
- EIF5A (eukaryotic translation initiation factor 5A)
- GATA3 (GATA binding protein 3)
- GCH1 (GTP cyclohydrolase 1)
- GZMB (granzyme B)
- HMGB3 (high mobility group box 3)
- HSPA1A (heat shock protein family A (Hsp70) member 1A)
- ID1 (inhibitor of DNA binding 1)
- IGFBP2 (insulin like growth factor binding protein 2)
- IL32 (interleukin 32)
- KLHL9 (kelch like family member 9)
- KRT13 (keratin 13)
- KRT4 (keratin 4)
- LCK (LCK proto-oncogene, Src family tyrosine kinase)
- LEF1 (lymphoid enhancer binding factor 1)
- MAP7 (microtubule associated protein 7)
- MYH10 (myosin heavy chain 10)
- NEBL (nebulette)
- NFKBIA (NFKB inhibitor alpha)
- NOP16 (NOP16 nucleolar protein)
- NR2F6 (nuclear receptor subfamily 2 group F member 6)
- PALLD (palladin, cytoskeletal associated protein)
- PCP4 (Purkinje cell protein 4)
- PLPP1 (phospholipid phosphatase 1)
- PNP (purine nucleoside phosphorylase)
- PTGER3 (prostaglandin E receptor 3)
- SLC27A2 (solute carrier family 27 member 2)
- SOX11 (SRY-box transcription factor 11)
- SPOCK2 (SPARC (osteonectin), cwcv and kazal like domains proteoglycan 2)
- SPTSSA (serine palmitoyltransferase small subunit A)
- TFF3 (trefoil factor 3)
- TIMM17A (translocase of inner mitochondrial membrane 17A)
- TMEM14A (transmembrane protein 14A)
- TMSB15A (thymosin beta 15A)
- TSPAN13 (tetraspanin 13)
- TSPAN7 (tetraspanin 7)

Gene list: LJP005 HS578T 3H-NVP-BEZ235-0.37
